Organism: Mus musculus
Source: Enrichr library RNAseq Automatic GEO Signatures Mouse
Set type: genes differentially expressed between conditions of a GEO RNA-seq study

Up-regulated or higher (250):
Rpl10-ps3, Ramp2, Prex2, Kif17, Mppe1, Neb, Ppip5k2, Cdkl2, Ipcef1, Wnk4, Pbx3, Gm6710, Slc25a36, Blnk, Xaf1, Gulp1, Ceacam16, Paox, Calb1, Frmd3, Kctd12b, Irf7, Fgf12, Ephx3, Mob1b,
Scube1, Itgam, Lhx1, Cxxc4, Rdh12, Vamp7, Scd4, Prame62, Mcts1, Scn1a, Dhtkd1, Lix1, Nxph2, Zfp455, Sphkap, Pla2g4e, C1d, Tenm1, Hacd1, Ankrd44, Tacr3, Garnl3, Gabrg3, Hook2, Gm14917,
Cep44, Rcan2, Cachd1, Ebf1, Gm14308, Bmal2, Gm12503, Phkg1, Slitrk3, Dzip1l, Sgk3, Jak3, Rhoh, Lsm7, Dbt, Adarb2, Dnal1, Naa16, Calb2, Tom1l1, Adgrg6, Rgs17, Zfp65, Adam11, Mtus2,
Enpp5, Dsp, Abcc1, Rab9b, Tpp2, Evc, Lhx6, Wnt4, Prrt2, Adamts6, Gm28438, Dcdc2c, Galntl6, Nmt2, Hmga1b, Zfp1007, Mgat4c, Cep70, Ncf1, Washc4, Kcnh3, Rdh1, Rgs2, Zfp322a, Abcg2,
Ppip5k1, Etnk2, Atrx, Reln, St8sia4, Alms1-ps2, Ift70a1, Parva, Insyn2b, Adam28, Fxyd2, Elavl4, Igf1, Cldn34c1, Kcnj13, Zbtb8b, Pnpt1, Lhx9, Kcnmb1, Kcnab1, Chic1, Pi4k2b, CAAA01180111.1, Zfp54, Htr1b,
Sorcs1, Ebf3, Pcdha4, Optc, L3mbtl3, Acan, Tmem62, BC024139, Lrrk2, Catsperg1, Gm4540, Cd72, St8sia3, Pgm2l1, Tlcd3a, Amd2, GM10720, Thnsl1, BC030499, Hipk3, Obox3, Zfp958, Txndc17, Sap25, Map3k5,
Glmn, Maf, Samd5, Cpsf4l, Ptprj, Cfap97, Htr5a, Lcat, Cacna1g, Gm3436, Gm17383, Npnt, Avpr2, Pi16, Gm10118, Atp6-ps, Hyal3, Gm14326, Tafa1, Zfp418, Tuba4a, Osbpl5, Kyat3, Edil3, Gm9517,
Scin, Nol8, Filip1, Arl5a, Zfp97, Hrc, Ptpn7, Lmo3, Ccnjl, Galnt1, Serpini1, Clxn, Mettl25, Rp2, Rbms3, Cacna2d1, Ttll7, Vgll3, Lin7a, Satb1, Col4a2, Ap3s1, Chml, Chst14, Trp73,
Zfp248, Shroom2, St6gal2, Atp2b4, Cgn, Traf1, Clrn1, Sst, Ifngr2, 2010315B03Rik, Gm44965, Klhl4, Nmnat1, Trmt6, Cdcp1, Gemin8, Znf41-ps, Ogn, Igflr1, Nhlh2, Cd200r3, Gbp5, Gm29394, Gm14226, Ptprd,
Abat, Adamtsl1, Gm10163, Gm15989, Uqcrh, Drc10, Hydin, 1700128F08Rik, Zfp189, Gm20257, Wasl, Uggt2, Bmpr1a, Mrs2, Gm15703, Gm38317, Slc38a4, Cd274, Gm10406, Nedd9, Rnpc3, Acot3, Decr2, Yes1, Snhg11

Down-regulated or lower (250):
Cntn2, Yy2, Odc1, Cyb5r1, Eif4ebp1, B430218F22Rik, Gpatch2l, Gm3558, Gm20431, Loricrin, Hk2, A430005L14Rik, Ciita, Man1b1, Tsen34, Slc37a4, Gm14117, Ppp1r14c, Sec14l1, Rxrb, Lancl3, Wdr74, Panx1, Gm45140, Foxo6,
Rpl17-ps5, Rcan1, Gm6430, Bet1l, Ddit3, Sesn2, Nelfb, Gm12751, Dbx2, Hvcn1, Nrp1, Rpl10, Stk32b, Ppp1ccb, RP23-328F3.4, Gm6685, Lrrc42, Nup62, Herpud1, Gm9027, Tmem132d, Ppdpf, Rem2, Slc9a2, Afap1l1,
Bloc1s2-ps, Pcdhga1, Gm13135, Yif1b, Scamp3, Gm21992, Duxbl1, GM20671, Gm10146, Lemd2, Cox6a2, Pop7, Sars1, Hmgb1-ps3, Hmga1, Tns2, Cdk2ap2, Pck2, Jdp2, Golt1b, Phgdh, Zfand1, Enpp3, Sack1d, Gm10241,
Vegfa, Eif1, Prdm8, Frat2, Aldh18a1, Nme3, Cwc22rt3, 1700030K09Rik, Tars1, Fkbp1b, H2bc13, Gm26566, Otub2, Arfgap3, Gm13453, H2ac15, H2-T13, Slc4a10, U2af1, Gars1, Iqcc, Tpt1-ps3, Rims3, Rpsa-ps10, B430305J03Rik,
Gm14165, Acaca, Mthfs, Msx3, Ndufaf6, Tmem222, Gm42420, Aars1, AI854703, Neurog1, Gm8181, Dhrs7, Atp6v0c-ps2, Grp, Phyh, Gm14305, Gphn, Gm2810, Plekhh3, Fasn, Aimp1, Gm14150, Gm10240, Cope, Zfp865,
Gm19680, Timm50, Gm14416, Lrig2, Crym, Uap1, Chac1, Cdv3-ps, Sufu, Yars1, Slc7a3, Slc45a1, Ndufa12-ps, Nkain4, Ccsap, Gm13680, Sec61g, Ccr5, Gm5913, Slc3a2, Mvb12a, Gm6139, Drap1, Clstn2, Hgs,
Gm13378, Gm26587, Slc7a5, Fyb1, RP23-325D10.3, Gm8186, Cebpb, Perp, Cacng3, Alkbh5, Sec13, Tigd5, Mrpl23, Atf5, Podn, Arsg, Usf2, Sumo3, Trak1, Riox1, Tpgs1, Egln2, Pnkp, Nars1, Derl1,
Nt5dc2, Inhbb, Tbc1d10a, Smn1, Eya2, Gm9726, Pofut2, H2ac13, Pwwp2b, Ccdc142, Adck1, Arnt2, Dera, Clpp, Mex3d, Gm4202, Shmt2, Akna, Tmem268, Hyi, Trim66, Rwdd3, Dnttip1, GM20503, Cnpy2,
Asns, Necap2, Siah2, Prkag1, Dctpp1, Rpp25l, Gm10073, Ecd, Iars1, Mbd3, Pde4dip, S1pr5, Golga3, Gm3096, Rgs11, Med27, Hspa9, P2rx2, Eif4a-ps4, Stc2, Ift38, Tbl2, Stk11, Aunip, Gm13370,
Tcf3, Gm6170, Neurod2, A930018M24Rik, Hmgn2-ps, Nfkbib, Slc9a1, Mthfd1l, Trmt112, Pcp2, Plcd3, Synrg, Nfil3, Xpot, Dapk2, Nfkbil1, Cars1, Ptprn, Gm10132, U2af1l4, Iftap, Rab35, Ptgr2, Nrg2, Npm3

Set: Neurod2 Rna-Seq GSE131494 1
Study: GSE131494
